Genome Spatial Disorganization Copy GSE87585 1
Homo sapiens, Enrichr library RNAseq Automatic GEO Signatures Human

Study: GSE87585
Set type: genes differentially expressed between conditions of a GEO RNA-seq study

Up-regulated or higher (250):
ZNF608, PDE4DIP, STAT1, TP53BP2, RAPGEF2, JAK3, CCND1, XAGE1B, SH3PXD2A, POU2F2, LILRB4, ALDH1L2, SDC1, ASAH1, EIF5, INSR, CD59, MAGEA6, RASGRP3, IGHV1-2, CEP41, DAZ4, B4GALNT1, PTPN3, CCSER2,
FRMPD4, TJP2, PHGDH, SGK1, SCRN1, MAPK1, FOXR2, RP11-408E5.4, FNIP2, CCDC144A, HSDL1, TRAF3, IL4I1, PDCD4, PSAP, CSTF2T, TMPRSS3, PEX26, PRKD3, SAGE1, PPP1R16B, FLNA, ZCCHC2, RCAN3, SNAP29,
BIRC3, ELL2, TANC1, SCCPDH, HVCN1, SH3KBP1, ZNF793, PLEKHO2, CDC42EP3, HAUS2, CCDC88A, SH3BGRL2, WDR76, IGKV3-20, SLC20A1, ERICH3, RHOXF2, PEA15, CCL3L3, RNF4, MAGEA1, KCNK1, EIF2AK3, ADAMDEC1, TOR3A,
ATP6V1G1, SLC47A1, PLPP2, QPCT, RORA, SLF2, PI4KA, NIBAN1, DPY19L2P2, ZMIZ1, NRAS, TMEM273, NCOA7, MAGEA3, FAM197Y6, UNC13B, FOXN3, ITGA4, C1orf21, IFNLR1, PLCG2, KANK1, GMPR2, CPVL, ACTN1,
MAGEA2, GYPC, VIM, CDKN2C, MAGEB2, S1PR2, MAGEC1, ARHGAP25, IGKC, RPL9, RALGPS2, RAB39B, MARCKS, MYO1D, CXCR4, LSAMP, GLDC, PRDM5, CADM1, ROR2, TMEM184B, VPS35L, IGLL5, NCOA1, FAM197Y7,
WASHC2C, SNX18, EEIG1, PHACTR1, INKA2, CT45A10, TNFAIP3, ST6GAL1, IGHE, WASHC2A, DUSP3, HLA-DRA, CCL3L1, AQP3, MB21D2, PALM2AKAP2, PSAT1, PXDN, CCDC180, WNT10A, HERC5, GNS, ARHGAP30, PASD1, PDE7A,
PAGE5, SPRING1, TRIM69, PDLIM3, PNMA1, UCHL1, IGLV2-8, TSPYL5, GLCCI1, GATM, ZSWIM8, GSTP1, MAGEA4, PAGE2, XAGE1A, CAMK2D, RENBP, SCNN1B, NFE2L1, RRM2, GNE, HLA-DMA, MICAL3, CCL4, ANXA6,
HLA-DRB1, CCL3, OTUD5, SH2B3, CT45A3, SEL1L, CTAG2, ST3GAL5, HLA-DRB5, CPNE5, TMCC3, IRS1, MYCL, TSPY1, DPY19L2, OAS2, SELPLG, INPP5D, SLC41A1, STRBP, LIMD1, HMCES, ATP6V1E1, SYT11, BHLHE40,
KLHL6, TUBA3C, LL22NC03-24A12.9, RRAGC, WSB2, TEC, FAF1, TSPY3, SIPA1L1, RRAGD, KCNA2, USP32P1, IGHVII-44-2, ALPK2, DNASE2, MYEF2, LRRN1, NCMAP, PLXNA4, ATOX1, RNF157, LTBP1, SNTB1, TACC1, IL6R,
AGT, PTPRG, CD70, HOMER3, NPAS3, OAS1, EYA2, NDN, OAS3, DTX3, LGALS3, USP38, CSNK1A1P1, ANKRD33B, MAPKBP1, CT45A5, NEB, CARD8, CCDC69, TNFRSF17, HK1, CD48, UBE2QL1, RPAP1, FKBP9

Down-regulated or lower (249):
VAMP8, TGFBR2, PDIA5, LSP1, NBEAP1, APP, IQGAP2, TMT1A, CD109, SLC12A7, PPL, GFOD1, ADAM23, PCP4, NRCAM, PLCL2, TBC1D4, NOTCH1, DLAT, SMAP2, GAL, ST3GAL6, ADGRG6, MGAT5, INTS13,
REXO2, SNX9, NHSL3, PSD3, RFTN1, RASAL1, CPNE3, SEC11C, TRIP13, YBX3, TLE5, TLN2, MGST1, CLIC2, BTN3A3, MTURN, SMS, ST14, SEPTIN6, LPXN, AGRN, LPL, PDLIM1, DAPP1, RP11-810K23.9,
MAFK, CSF2RB, CGNL1, CYBB, RPS3, DDX10, SDHA, CHST8, PLCB4, MYLIP, ZSWIM6, CCR1, NFIC, IMPDH1, SLC37A4, CARMIL1, SLC38A5, EPHX1, LDHB, TAGLN2, IGLC3, CTNNA1, TALDO1, ATP5MG, NCAPD2,
HSPA1B, DEPTOR, PARVB, COX7B, SHC3, SELENOP, KCTD3, PLEC, DSG2, EPCAM, SLC43A3, EGFEM1P, POTEB2, MYC, CRIM1, SCARB1, ABHD12, GRIA4, ITGB5, SLC2A1, SPTBN2, FRMD3, KRT18, STAT6, MBP,
CDCA7, TBC1D30, DENND1B, OXR1, H1-0, FOXO3, SLC22A23, TRIO, CR2, HMGN5, BLVRA, TPCN1, ASS1, SMYD3, PLXNB2, CTDSP2, RERE, PODXL, CCDC39, CXCL10, LMNA, FERMT1, PHLPP1, RP1-152L7.5, GLUL,
KRT40, CD9, SLC6A6, ADCY7, NPTXR, BRD7, RXRA, MACROD1, AKR1C3, TRAP1, ITGB7, RPS2P5, VAV2, RGL1, ADAM15, PRDX4, PDIA4, SPINT2, CEBPZOS, CTSS, UQCRC2, TRPS1, CDC6, LRP5, GPX7,
NIBAN2, MCTP1, MT-CYB, PPIB, MGLL, MICAL2, DHCR7, NAPRT, IGLV2-14, DHCR24, STS, ADTRP, TMEM123, EBPL, BZW2, OXTR, PPP2R1B, PDHA1, SLC19A1, ACAT1, RCSD1, SEPTIN9, FMNL2, MIB1, ABCG2,
LMAN1, SLC25A37, NLN, TBC1D9, BACE2, LRIG3, LAIR1, GAS7, BUD23, BARX2, SCD, TOP1MT, IFI16, ABLIM1, DOK6, S100A6, TIPARP, AFDN, PARP1, CREG1, MZB1, SEL1L3, COBL, MAPK13, PAM,
ABHD3, NCKAP1L, SSTR3, ATP1A1, EVI2B, TUBB2B, KRT7, PELI1, BMP7, BEST3, RPS25, PAIP2B, EEF1A1, SSR1, STT3A, SLC16A3, TSPAN13, PTPN18, ARHGDIB, PRKX, SH3BP5, DUXAP9, IGF2BP3, PUS7, SPIRE1,
FN1, SLC16A10, JAKMIP2, CHD3, TKT, NCAM1, KRT15, CX3CR1, SSR3, SERPINB6, CALCRL, CNTNAP3, FAM53B, RPL8, OCRL, SYK, PPP1R14B, IGLV2-23, PDE4A, OGFRL1, KCTD12, MTATP6P1, RP11-810K23.10, RPL9P8
